EX229_NCI-H23
Homo sapiens, Harmonizome dataset Tahoe Therapeutics Tahoe 100M Perturbation Atlas

EX229 perturbation in NCI-H23 cell line (Tahoe Therapeutics)

Set type: drug perturbation
Association: gene-drug perturbation associations by differential expression of gene following drug perturbation
Measurement: gene expression by RNA-seq

Increased expression (100):
- HSP90AB1 (heat shock protein 90 alpha family class B member 1)
- AKAP12 (A-kinase anchoring protein 12)
- GAPDH (glyceraldehyde-3-phosphate dehydrogenase)
- HSP90B1 (heat shock protein 90 beta family member 1)
- HSP90AA1 (heat shock protein 90 alpha family class A member 1)
- TFPI2 (tissue factor pathway inhibitor 2)
- HNRNPA2B1 (heterogeneous nuclear ribonucleoprotein A2/B1)
- TPM3 (tropomyosin 3)
- EEF2 (eukaryotic translation elongation factor 2)
- TPI1 (triosephosphate isomerase 1)
- PABPC1 (poly(A) binding protein cytoplasmic 1)
- DNAJC5 (DnaJ heat shock protein family (Hsp40) member C5)
- HSPD1 (heat shock protein family D (Hsp60) member 1)
- LRPPRC (leucine rich pentatricopeptide repeat containing)
- NPM1 (nucleophosmin 1)
- ERRFI1 (ERBB receptor feedback inhibitor 1)
- CANX (calnexin)
- ERO1A (endoplasmic reticulum oxidoreductase 1 alpha)
- EEF1A1 (eukaryotic translation elongation factor 1 alpha 1)
- PRKDC (protein kinase, DNA-activated, catalytic subunit)
- ENO1 (enolase 1)
- HNRNPU (heterogeneous nuclear ribonucleoprotein U)
- TPM2 (tropomyosin 2)
- PCBP2 (poly(rC) binding protein 2)
- KTN1 (kinectin 1)
- CSDE1 (cold shock domain containing E1)
- KCNMA1 (potassium calcium-activated channel subfamily M alpha 1)
- HNRNPA1 (heterogeneous nuclear ribonucleoprotein A1)
- DNAJA1 (DnaJ heat shock protein family (Hsp40) member A1)
- IPO7 (importin 7)
- PDIA3 (protein disulfide isomerase family A member 3)
- CLTC (clathrin heavy chain)
- XPOT (exportin for tRNA)
- COPA (coat protein complex I subunit alpha)
- HSPA8 (heat shock protein family A (Hsp70) member 8)
- RAB7A (RAB7A, member RAS oncogene family)
- MYH9 (myosin heavy chain 9)
- HSPA5 (heat shock protein family A (Hsp70) member 5)
- PDIA6 (protein disulfide isomerase family A member 6)
- EIF4A1 (eukaryotic translation initiation factor 4A1)
- SET (SET nuclear proto-oncogene)
- MACF1 (microtubule actin crosslinking factor 1)
- SND1 (staphylococcal nuclease and tudor domain containing 1)
- DST (dystonin)
- GPHN (gephyrin)
- SCD (stearoyl-CoA desaturase)
- HSPA9 (heat shock protein family A (Hsp70) member 9)
- GOLGB1 (golgin B1)
- EIF4G2 (eukaryotic translation initiation factor 4 gamma 2)
- EIF2AK2 (eukaryotic translation initiation factor 2 alpha kinase 2)
- KRT18 (keratin 18)
- GOLGA4 (golgin A4)
- MORF4L2 (mortality factor 4 like 2)
- LDHA (lactate dehydrogenase A)
- TLN1 (talin 1)
- BRD2 (bromodomain containing 2)
- SERBP1 (SERPINE1 mRNA binding protein 1)
- CSNK1A1 (casein kinase 1 alpha 1)
- PDIA4 (protein disulfide isomerase family A member 4)
- APLP2 (amyloid beta precursor like protein 2)
- HNRNPC (heterogeneous nuclear ribonucleoprotein C)
- VIM (vimentin)
- SFPQ (splicing factor proline and glutamine rich)
- P4HA1 (prolyl 4-hydroxylase subunit alpha 1)
- P4HB (prolyl 4-hydroxylase subunit beta)
- CALM2 (calmodulin 2)
- VCP (valosin containing protein)
- NAP1L1 (nucleosome assembly protein 1 like 1)
- PRRC2C (proline rich coiled-coil 2C)
- ASH1L (ASH1 like histone lysine methyltransferase)
- SPAG9 (sperm associated antigen 9)
- PTGES3 (prostaglandin E synthase 3)
- SYNCRIP (synaptotagmin binding cytoplasmic RNA interacting protein)
- CCND2 (cyclin D2)
- CALR (calreticulin)
- CCT6A (chaperonin containing TCP1 subunit 6A)
- FOS (Fos proto-oncogene, AP-1 transcription factor subunit)
- POLR2A (RNA polymerase II subunit A)
- SMCHD1 (structural maintenance of chromosomes flexible hinge domain containing 1)
- CCT3 (chaperonin containing TCP1 subunit 3)
- EIF3A (eukaryotic translation initiation factor 3 subunit A)
- RPS8 (ribosomal protein S8)
- SPTAN1 (spectrin alpha, non-erythrocytic 1)
- SUPT16H (SPT16 homolog, facilitates chromatin remodeling subunit)
- ZCCHC7 (zinc finger CCHC-type containing 7)
- RRM2 (ribonucleotide reductase regulatory subunit M2)
- CRY1 (cryptochrome circadian regulator 1)
- FKBP4 (FKBP prolyl isomerase 4)
- GFPT1 (glutamine--fructose-6-phosphate transaminase 1)
- PTPN11 (protein tyrosine phosphatase non-receptor type 11)
- TUBA1B (tubulin alpha 1b)
- MDGA2 (MAM domain containing glycosylphosphatidylinositol anchor 2)
- HSPH1 (heat shock protein family H (Hsp110) member 1)
- CCT5 (chaperonin containing TCP1 subunit 5)
- YBX1 (Y-box binding protein 1)
- FMNL2 (formin like 2)
- AHNAK (AHNAK nucleoprotein)
- SNRNP200 (small nuclear ribonucleoprotein U5 subunit 200)
- CORO1C (coronin 1C)
- RPS12 (ribosomal protein S12)

Decreased expression (100):
- ZBTB20 (zinc finger and BTB domain containing 20)
- BCAS3 (BCAS3 microtubule associated cell migration factor)
- YBX3 (Y-box binding protein 3)
- IGF1R (insulin like growth factor 1 receptor)
- CCDC91 (coiled-coil domain containing 91)
- TMSB10 (thymosin beta 10)
- RICTOR (RPTOR independent companion of MTOR complex 2)
- PHLDB2 (pleckstrin homology like domain family B member 2)
- WSB1 (WD repeat and SOCS box containing 1)
- TFDP2 (transcription factor Dp-2)
- VCL (vinculin)
- EGR1 (early growth response 1)
- TNRC6B (trinucleotide repeat containing adaptor 6B)
- RPL35A (ribosomal protein L35a)
- GATAD2B (GATA zinc finger domain containing 2B)
- DENND5B (DENN domain containing 5B)
- NCOA7 (nuclear receptor coactivator 7)
- CSGALNACT1 (chondroitin sulfate N-acetylgalactosaminyltransferase 1)
- SMURF2 (SMAD specific E3 ubiquitin protein ligase 2)
- MYL12A (myosin light chain 12A)
- IGF2 (insulin like growth factor 2)
- TANC2 (tetratricopeptide repeat, ankyrin repeat and coiled-coil containing 2)
- SHANK2 (SH3 and multiple ankyrin repeat domains 2)
- PTPN12 (protein tyrosine phosphatase non-receptor type 12)
- ZMYND8 (zinc finger MYND-type containing 8)
- RSF1 (remodeling and spacing factor 1)
- CALD1 (caldesmon 1)
- RB1CC1 (RB1 inducible coiled-coil 1)
- THOC2 (THO complex subunit 2)
- RIMS2 (regulating synaptic membrane exocytosis 2)
- CAVIN1 (caveolae associated protein 1)
- DOCK3 (dedicator of cytokinesis 3)
- LATS2 (large tumor suppressor kinase 2)
- RASSF8 (Ras association domain family member 8)
- PLEKHA5 (pleckstrin homology domain containing A5)
- FBXL20 (F-box and leucine rich repeat protein 20)
- ARID2 (AT-rich interaction domain 2)
- HMGA2 (high mobility group AT-hook 2)
- SLC25A36 (solute carrier family 25 member 36)
- SLC38A2 (solute carrier family 38 member 2)
- AKT3 (AKT serine/threonine kinase 3)
- PARD3 (par-3 family cell polarity regulator)
- ADGRG6 (adhesion G protein-coupled receptor G6)
- STAT1 (signal transducer and activator of transcription 1)
- HLA-B (major histocompatibility complex, class I, B)
- KDM3A (lysine demethylase 3A)
- CUX1 (cut like homeobox 1)
- GNB1 (G protein subunit beta 1)
- DNAH14 (dynein axonemal heavy chain 14)
- CPLANE1 (ciliogenesis and planar polarity effector complex subunit 1)
- RAD51B (RAD51 paralog B)
- ZMYM2 (zinc finger MYM-type containing 2)
- EML4 (EMAP like 4)
- HBP1 (HMG-box transcription factor 1)
- SUPT3H (SPT3 homolog, SAGA and STAGA complex component)
- FOXP1 (forkhead box P1)
- HP1BP3 (heterochromatin protein 1 binding protein 3)
- RUSC2 (RUN and SH3 domain containing 2)
- PHF14 (PHD finger protein 14)
- PTPRF (protein tyrosine phosphatase receptor type F)
- FTL (ferritin light chain)
- POGZ (pogo transposable element derived with ZNF domain)
- SENP6 (SUMO specific peptidase 6)
- PAN3 (poly(A) specific ribonuclease subunit PAN3)
- MED13L (mediator complex subunit 13L)
- RNF38 (ring finger protein 38)
- ETV6 (ETS variant transcription factor 6)
- ANKRD28 (ankyrin repeat domain 28)
- CD2AP (CD2 associated protein)
- BMPR2 (bone morphogenetic protein receptor type 2)
- ODF2L (outer dense fiber of sperm tails 2 like)
- SIPA1L1 (signal induced proliferation associated 1 like 1)
- TLK1 (tousled like kinase 1)
- LRCH3 (leucine rich repeats and calponin homology domain containing 3)
- THSD4 (thrombospondin type 1 domain containing 4)
- PHIP (PHIP subunit of CUL4-Ring ligase complex)
- TUT4 (terminal uridylyl transferase 4)
- OSMR (oncostatin M receptor)
- PCMTD1 (protein-L-isoaspartate (D-aspartate) O-methyltransferase domain containing 1)
- TAB2 (TGF-beta activated kinase 1 (MAP3K7) binding protein 2)
- BICRAL (BICRA like chromatin remodeling complex associated protein)
- PHF21A (PHD finger protein 21A)
- ATXN2 (ataxin 2)
- GNAS (GNAS complex locus)
- WNT2B (Wnt family member 2B)
- KCMF1 (potassium channel modulatory factor 1)
- RPS24 (ribosomal protein S24)
- BMERB1 (bMERB domain containing 1)
- PTPRN2 (protein tyrosine phosphatase receptor type N2)
- NBEAL1 (neurobeachin like 1)
- NR4A1 (nuclear receptor subfamily 4 group A member 1)
- PHF3 (PHD finger protein 3)
- MYL12B (myosin light chain 12B)
- TMEM41B (transmembrane protein 41B)
- NCOR1 (nuclear receptor corepressor 1)
- PITPNC1 (phosphatidylinositol transfer protein cytoplasmic 1)
- ADARB2 (adenosine deaminase RNA specific B2 (inactive))
- STRN3 (striatin 3)
- BBX (BBX high mobility group box domain containing)
- FMN1 (formin 1)
